# CCDC103

Organism: Homo sapiens
Source: CM4AI KOLF21J CRISPRi Gene Perturbation Atlas, Harmonizome

Up-regulated genes (217):
PPP2R3A KLK11 RSPH10B TNS4 CCDC198 TMPPE PCDHGB4 SERPINA6 LGALS9 SHOX2 GDNF PLEKHA2 C2orf78 FCN3 KLLN CFAP61 PIWIL3 SPMIP9 SLC5A2 ADGB GLCCI1 PASD1 TBX15 MYL3 POLE2
ADTRP ANKRD37 LYSMD1 LRRC36 SPINK13 MUC20 NYX KCNE2 PDP2 CRYBA4 KCNJ8 GLUD2 RAPH1 CAPN15 GOLGA8H TIE1 EPB41 TMED6 SCEL DEFB134 TMEM88 DAZAP1 NRM GPR83 SLC23A3
ITIH6 PNMA6F ITIH5 SPI1 IDUA RUNX3 POLR2J2 HIGD2B HRAS LRRK2 FGF4 LAMP5 RXFP1 ITGB7 KCMF1 SH3BP1 LYPD1 ERICH6 PCDHB10 DSC1 OR7D2 PRPF38A SMYD1 RHAG RHEX
ALOX15B CLDN14 ADAM11 NRXN2 ZNF865 RNF39 IL9R TMEM217 GLP2R OR52N4 SCNN1G TCAP BMP3 SULT1A2 GABRE CX3CL1 CFB MSLN PCDHGB5 RPP25L EEF2 PODXL2 SMIM38 IGFL3 COL17A1
PCDHGA2 TRPM5 CPED1 ALDH1A3 ACVRL1 SLC45A2 RSAD2 CLP1 ENPP6 ZNF853 MLX WEE1 CD300A LEFTY2 CX3CR1 MFAP5 NECTIN4 EPHB3 GABRA6 ADGRD2 MTTP ALDH1A1 ARMCX5-GPRASP2 CD80 CATSPERZ
KCNE1 BIN2 JMJD8 ARL17A ZCCHC12 NTRK1 DQX1 MAML2 TBC1D3B LRTM3 KCNK3 ADAM20 CLDN12 LYNX1 LY6G5C BHLHE40 MBD3L1 SUOX PIK3R6 PGAM2 GPX6 HRH4 GGACT KLF4 DERPC
SV2C GBX2 FER1L6 MINAR2 GALNT9 NPPA DEFB131B EBF2 LY6H LOC124900192 ODAD1 RORA NFIX AKR1D1 FAM86B1 FBXW7 MAP6D1 CD200R1 FKBP5 UCP1 SAMD15 PHYHIPL CPLANE2 TRPV2 TAS2R46
VIPR1 NCF4 SSTR5 ADAMTS18 CAPN9 NOTUM SAMD14 C11orf87 SPEF1 THSD8 FAM240C TMEM25 PNLIPRP1 TMEM132C SLC22A6 SP7 LAMA2 UBTD2 ZNF132 CFAP126 CYB5R1 POSTN MYH9 OR52I2 VSTM4
CER1 LGALS14 LAPTM5 PDYN CHST5 TTC36 HMGCLL1 GABRR3 HSD11B1 MAJIN PDC APOBEC4 OIT3 OR52H1 GJA9 POTEJ PARVG
